Organism: Homo sapiens
Source: Enrichr library Proteomics Drug Atlas 2023
Set type: proteins whose abundance changes after treatment with a compound
Resource: https://www.nature.com/articles/s41587-022-01539-0

Up-regulated or higher (146):
ZNF12, DOP1A, RGN, TLE1, EFNB2, LRRK1, BAIAP2, TPM2, SCAPER, CPA4, POF1B, CRIPT, TRMT2B, BMP4, DNAJB9, CXXC5, JPT1, CYP24A1, ITFG2, GPN3, OASL, MYH15, TLL2, FOSL1, SYN2,
MYPOP, CCDC150, ALDH1A1, VIM, PPP1R15B, POTEI, PIP4P2, GALNS, CCDC117, NDUFB8, NFYA, PFKFB4, PVR, NUCKS1, NR1D2, SNX33, SP110, PROSER3, BCO2, CYP51A1, SMURF2, SQSTM1, FER1L5, MRPS18C, SIPA1L2,
ENTR1, TPGS2, SLC20A2, COX11, PLK2, ZNF282, PDE2A, ADGRF1, DGKH, TXNDC15, DMTF1, ATMIN, MYOM3, UNC13D, PPP1R2, ENO1, PPP3CB, COX7A2L, F10, ADCY10, STX1A, COL6A6, CEP112, TNFRSF12A, NCOA4,
IFNGR1, RAC2, RGL3, FTH1, RALGAPA1, FAM76A, PRICKLE3, PLAU, MAP2, ZNF2, ACTN3, TCF7L2, TAF4B, SYTL2, IFITM3, POMT1, TRIM62, S100PBP, TACSTD2, SELENOI, PLIN2, TFCP2, CTTN, AZGP1, AURKAIP1,
CTSV, BSG, FKBP1A, OGFOD3, FBXW8, PLPP6, ZNF324, MFSD8, LMLN, MEX3A, ZNF320, SLC30A3, DZIP3, SMPD1, ZNF526, CROCC2, EIF2B4, B2M, GLMP, SHANK3, KMT2B, NAPEPLD, DNAH9, NEBL, COL13A1,
NDUFB9, DUSP22, HIF1A, PITX2, PAQR4, PKHD1L1, SNAP47, CELSR3, RPAP2, APOB, NUP43, RPL14, PSEN2, NDUFA6, DCAF16, ITPRIPL1, HSPA8, LYSMD1, DCHS1, PIP, SVBP

Down-regulated or lower (147):
- ABCB4 (ATP binding cassette subfamily B member 4)
- ABCC5 (ATP binding cassette subfamily C member 5)
- ABCC9 (ATP binding cassette subfamily C member 9)
- ABCF1 (ATP binding cassette subfamily F member 1)
- ABHD4 (abhydrolase domain containing 4, N-acyl phospholipase B)
- ACIN1 (apoptotic chromatin condensation inducer 1)
- ACOT8 (acyl-CoA thioesterase 8)
- ACTL8 (actin like 8)
- ACVR1 (activin A receptor type 1)
- ADIPOR1 (adiponectin receptor 1)
- AFAP1L1 (actin filament associated protein 1 like 1)
- ALKBH5 (alkB homolog 5, RNA demethylase)
- AOC1 (amine oxidase copper containing 1)
- ARL6IP4 (ARF like GTPase 6 interacting protein 4)
- ART5 (ADP-ribosyltransferase 5)
- B3GALNT2 (beta-1,3-N-acetylgalactosaminyltransferase 2)
- BAG4 (BAG cochaperone 4)
- BCL6 (BCL6 transcription repressor)
- CDC37 (cell division cycle 37, HSP90 cochaperone)
- CDC42EP3 (CDC42 effector protein 3)
- CDX2 (caudal type homeobox 2)
- CEP104 (centrosomal protein 104)
- CEP70 (centrosomal protein 70)
- CNKSR1 (connector enhancer of kinase suppressor of Ras 1)
- COL7A1 (collagen type VII alpha 1 chain)
- CR2 (complement C3d receptor 2)
- CRPPA (CDP-L-ribitol pyrophosphorylase A)
- CSGALNACT2 (chondroitin sulfate N-acetylgalactosaminyltransferase 2)
- DENND4B (DENN domain containing 4B)
- DISP1 (dispatched RND transporter family member 1)
- DISP2 (dispatched RND transporter family member 2)
- DNMBP (dynamin binding protein)
- DPYSL2 (dihydropyrimidinase like 2)
- DRC9 (dynein regulatory complex subunit 9)
- DUOX1 (dual oxidase 1)
- EIF4EBP2 (eukaryotic translation initiation factor 4E binding protein 2)
- ENKD1 (enkurin domain containing 1)
- ERMARD (ER membrane associated RNA degradation)
- ERVK3-1 (endogenous retrovirus group K3 member 1)
- EXPH5 (exophilin 5)
- FAM120C (family with sequence similarity 120 member C)
- FAM171B (family with sequence similarity 171 member B)
- FBXL14 (F-box and leucine rich repeat protein 14)
- FJX1 (four-jointed box kinase 1)
- FN1 (fibronectin 1)
- FRS2 (fibroblast growth factor receptor substrate 2)
- FUT1 (fucosyltransferase 1 (H blood group))
- GPRC5B (G protein-coupled receptor class C group 5 member B)
- GRAMD4 (GRAM domain containing 4)
- GTF2A1 (general transcription factor IIA subunit 1)
- HBA1 (hemoglobin subunit alpha 1)
- HECA (HECA ribonucleoprotein granule regulator)
- HID1 (HID1 domain containing)
- HYKK (hydroxylysine kinase)
- ISOC2 (isochorismatase domain containing 2)
- ITFG1 (integrin alpha FG-GAP repeat containing 1)
- JAK2 (Janus kinase 2)
- JOSD1 (Josephin domain containing 1)
- KCTD21 (potassium channel tetramerization domain containing 21)
- KCTD6 (potassium channel tetramerization domain containing 6)
- KLF5 (KLF transcription factor 5)
- KMT5C (lysine methyltransferase 5C)
- LMO4 (LIM domain only 4)
- LSM10 (LSM10, U7 small nuclear RNA associated)
- MARCKS (myristoylated alanine rich protein kinase C substrate)
- MARK2 (microtubule affinity regulating kinase 2)
- MARK4 (microtubule affinity regulating kinase 4)
- MCFD2 (multiple coagulation factor deficiency 2, ER cargo receptor complex subunit)
- MED30 (mediator complex subunit 30)
- MEGF8 (multiple EGF like domains 8)
- MKNK2 (MAPK interacting serine/threonine kinase 2)
- MTA1 (metastasis associated 1)
- MTFR2 (mitochondrial fission regulator 2)
- MTG2 (mitochondrial ribosome associated GTPase 2)
- MTSS2 (MTSS I-BAR domain containing 2)
- MYORG (myogenesis regulating glycosidase)
- NAA40 (N-alpha-acetyltransferase 40, NatD catalytic subunit)
- NAIF1 (nuclear apoptosis inducing factor 1)
- NCKAP1L (NCK associated protein 1 like)
- NEB (nebulin)
- NEMP2 (nuclear envelope integral membrane protein 2)
- NFYB (nuclear transcription factor Y subunit beta)
- NOL3 (nucleolar protein 3)
- NPDC1 (neural proliferation, differentiation and control 1)
- NPEPL1 (aminopeptidase like 1)
- NR1H2 (nuclear receptor subfamily 1 group H member 2)
- NRBF2 (nuclear receptor binding factor 2)
- NUCB2 (nucleobindin 2)
- OBSL1 (obscurin like cytoskeletal adaptor 1)
- PDE6D (phosphodiesterase 6D)
- PIM1 (Pim-1 proto-oncogene, serine/threonine kinase)
- PITX1 (paired like homeodomain 1)
- POLE4 (DNA polymerase epsilon 4, accessory subunit)
- PRKCQ (protein kinase C theta)
- PTPN18 (protein tyrosine phosphatase non-receptor type 18)
- PTPRU (protein tyrosine phosphatase receptor type U)
- REPS2 (RALBP1 associated Eps domain containing 2)
- RFX7 (regulatory factor X7)
- RNF130 (ring finger protein 130)
- RNF141 (ring finger protein 141)
- RNF145 (ring finger protein 145)
- RNF19A (ring finger protein 19A, RBR E3 ubiquitin protein ligase)
- RYK (receptor like tyrosine kinase)
- S100A5 (S100 calcium binding protein A5)
- SAP30L (SAP30 like)
- SAT2 (spermidine/spermine N1-acetyltransferase family member 2)
- SESN2 (sestrin 2)
- SGO1 (shugoshin 1)
- SH3BGRL2 (SH3 domain binding glutamate rich protein like 2)
- SLC25A36 (solute carrier family 25 member 36)
- SLC39A3 (solute carrier family 39 member 3)
- SPC24 (SPC24 component of NDC80 kinetochore complex)
- SPIDR (scaffold protein involved in DNA repair)
- SPIRE2 (spire type actin nucleation factor 2)
- SRD5A3 (steroid 5 alpha-reductase 3)
- SS18L1 (SS18L1 subunit of BAF chromatin remodeling complex)
- STYK1 (STY kinase 1)
- TCEANC2 (transcription elongation factor A N-terminal and central domain containing 2)
- TIMM29 (translocase of inner mitochondrial membrane 29)
- TJP1 (tight junction protein 1)
- TMC6 (transmembrane channel like 6)
- TMEM184C (transmembrane protein 184C)
- TMEM263 (transmembrane protein 263)
- TMEM41B (transmembrane protein 41B)
- TMEM51 (transmembrane protein 51)
- TRABD (TraB domain containing)
- TSTD1 (thiosulfate sulfurtransferase like domain containing 1)
- TTPA (alpha tocopherol transfer protein)
- UPF3A (UPF3A regulator of nonsense mediated mRNA decay)
- USP27X (ubiquitin specific peptidase 27 X-linked)
- VWA1 (von Willebrand factor A domain containing 1)
- WDR25 (WD repeat domain 25)
- WDR45 (WD repeat domain 45)
- WHR1 (winged helix repair factor 1)
- ZBTB46 (zinc finger and BTB domain containing 46)
- ZCCHC17 (zinc finger CCHC-type containing 17)
- ZDHHC3 (zDHHC palmitoyltransferase 3)
- ZFP90 (ZFP90 zinc finger protein)
- ZNF14 (zinc finger protein 14)
- ZNF224 (zinc finger protein 224)
- ZNF275 (zinc finger protein 275)
- ZNF480 (zinc finger protein 480)
- ZNF513 (zinc finger protein 513)
- ZNF655 (zinc finger protein 655)
- ZNF707 (zinc finger protein 707)
- ZNF91 (zinc finger protein 91)
- ZSWIM3 (zinc finger SWIM-type containing 3)

Gene list: Odanacatib
